# CRCGN013_HEPG2_24H:A21

Organism: Homo sapiens
Source: Harmonizome dataset Carcinogenome Chemical Perturbation Carcinogenicity Signatures
Set type: small molecule perturbation
Association: gene-small molecule perturbation associations by differential expression of gene following small molecule perturbation
Measurement: gene expression by L1000 assay

phenformin 9.95 um perturbation at 24 h in HEPG2 (Carcinogenome)

Increased expression (20):
- INPP4B (inositol polyphosphate-4-phosphatase type II B)
- CHMP6 (charged multivesicular body protein 6)
- PNKP (polynucleotide kinase 3'-phosphatase)
- CHN1 (chimerin 1)
- AMDHD2 (amidohydrolase domain containing 2)
- LCN2 (lipocalin 2)
- HSPA1A (heat shock protein family A (Hsp70) member 1A)
- NR1H2 (nuclear receptor subfamily 1 group H member 2)
- CDC45 (cell division cycle 45)
- GSTZ1 (glutathione S-transferase zeta 1)
- RAB11FIP1 (RAB11 family interacting protein 1)
- RPP38 (ribonuclease P/MRP subunit p38)
- SMARCD2 (SWI/SNF related BAF chromatin remodeling complex subunit D2)
- DCUN1D4 (defective in cullin neddylation 1 domain containing 4)
- ADRB2 (adrenoceptor beta 2)
- TIMM17B (translocase of inner mitochondrial membrane 17B)
- ZNF589 (zinc finger protein 589)
- MLLT11 (MLLT11 transcription factor 7 cofactor)
- NOTCH1 (notch receptor 1)
- CDK19 (cyclin dependent kinase 19)

Decreased expression (23):
- CDC20 (cell division cycle 20)
- NUP85 (nucleoporin 85)
- RAI14 (retinoic acid induced 14)
- GNAS (GNAS complex locus)
- OXA1L (OXA1L mitochondrial inner membrane insertase)
- STUB1 (STIP1 homology and U-box containing protein 1)
- LDHD (lactate dehydrogenase D)
- ARID5B (AT-rich interaction domain 5B)
- HERPUD1 (homocysteine inducible ER protein with ubiquitin like domain 1)
- SNX11 (sorting nexin 11)
- EGF (epidermal growth factor)
- TRAPPC6A (trafficking protein particle complex subunit 6A)
- GDF15 (growth differentiation factor 15)
- IARS2 (isoleucyl-tRNA synthetase 2, mitochondrial)
- CCNB2 (cyclin B2)
- CDR2L (cerebellar degeneration related protein 2 like)
- MRPS7 (mitochondrial ribosomal protein S7)
- PPP2R3C (protein phosphatase 2 regulatory subunit B''gamma)
- COG2 (component of oligomeric golgi complex 2)
- NAT9 (N-acetyltransferase 9)
- PCK2 (phosphoenolpyruvate carboxykinase 2, mitochondrial)
- WASHC4 (WASH complex subunit 4)
- ELOVL1 (ELOVL fatty acid elongase 1)
